Set: CPC013 PC3 24H-trichostatin a-10.0
Species: Homo sapiens
Database: Enrichr library LINCS L1000 Chem Pert
Set type: genes differentially expressed after treatment with a drug or compound
Resource: https://clue.io/

Up-regulated or higher (82):
ACAT2 ACO2 ADH5 ADRA2A AKR1C2 AMDHD2 ANKMY1 AP1S1 AP1S2 APMAP APOA1 APOE APOOL ARHGAP33 ATP6AP2 ATP6V0E1 ATXN10 BRCA2 CACNA1F CAPN10 CCNA1 CDK13 CEP72 CHRD CHRDL1
CIB2 CLDN18 COL1A1 COPZ2 CPNE6 CPOX CTRB2 CYP4B1 DHRS12 DSG2 ELK1 EPB41L1 ERBB3 FAM174C FAM234B FAS FBL GADD45A GK GNAI3 GNB5 GP9 GTF2E2 HLA-DRA HSPH1
INPP1 LAMA3 MELK MIS18A NAXD NEU2 NOTCH1 NPM1 NUSAP1 PIN1P1 PNP PTK2B PTPRC RARB RENBP REX1BD SLC2A6 SLC5A6 SMC1A SPP1 SRCAP TAF7L TMEM230 TNK2 VCAM1
ZNF586 ZNF814 ZNF816 ZNHIT2 ZSWIM1 ZWILCH ZWINT

Down-regulated or lower (78):
- AASDHPPT (aminoadipate-semialdehyde dehydrogenase-phosphopantetheinyl transferase)
- ACVR1 (activin A receptor type 1)
- ADAMTS9 (ADAM metallopeptidase with thrombospondin type 1 motif 9)
- AGER (advanced glycosylation end-product specific receptor)
- AKAP9 (A-kinase anchoring protein 9)
- AKT3 (AKT serine/threonine kinase 3)
- ALPK1 (alpha kinase 1)
- APPBP2 (amyloid beta precursor protein binding protein 2)
- ARHGEF40 (Rho guanine nucleotide exchange factor 40)
- ARID4B (AT-rich interaction domain 4B)
- ASB1 (ankyrin repeat and SOCS box containing 1)
- ASIC2 (acid sensing ion channel subunit 2)
- ATP2A3 (ATPase sarcoplasmic/endoplasmic reticulum Ca2+ transporting 3)
- ATP6V0A4 (ATPase H+ transporting V0 subunit a4)
- ATP6V1D (ATPase H+ transporting V1 subunit D)
- ATP9A (ATPase phospholipid transporting 9A)
- BBIP1 (BBSome interacting protein 1)
- BMP1 (bone morphogenetic protein 1)
- BMP5 (bone morphogenetic protein 5)
- BMP7 (bone morphogenetic protein 7)
- BRD4 (bromodomain containing 4)
- C2CD2 (C2 calcium dependent domain containing 2)
- C3 (complement C3)
- CCL5 (C-C motif chemokine ligand 5)
- CD209 (CD209 molecule)
- CDH18 (cadherin 18)
- CENPA (centromere protein A)
- CHCHD7 (coiled-coil-helix-coiled-coil-helix domain containing 7)
- CHIC2 (cysteine rich hydrophobic domain 2)
- CLOCK (clock circadian regulator)
- CNOT7 (CCR4-NOT transcription complex subunit 7)
- CTAG2 (cancer/testis antigen 2)
- DDR1 (discoidin domain receptor tyrosine kinase 1)
- DECR2 (2,4-dienoyl-CoA reductase 2)
- DENR (density regulated re-initiation and release factor)
- EED (embryonic ectoderm development)
- EFNA4 (ephrin A4)
- EIF1 (eukaryotic translation initiation factor 1)
- ELF4 (E74 like ETS transcription factor 4)
- EPHA4 (EPH receptor A4)
- FERMT2 (FERM domain containing kindlin 2)
- GFI1B (growth factor independent 1B transcriptional repressor)
- GLOD4 (glyoxalase domain containing 4)
- GMIP (GEM interacting protein)
- GMNN (geminin DNA replication inhibitor)
- GORASP2 (golgi reassembly stacking protein 2)
- GPATCH3 (G-patch domain containing 3)
- GPR161 (G protein-coupled receptor 161)
- HR44
- JMJD6 (jumonji domain containing 6, arginine demethylase and lysine hydroxylase)
- JPT2 (Jupiter microtubule associated homolog 2)
- KNL1 (kinetochore scaffold 1)
- LINC00574 (long independently transcribed non-coding RNA 574)
- MAN2B1 (mannosidase alpha class 2B member 1)
- MYBL2 (MYB proto-oncogene like 2)
- OPLAH (5-oxoprolinase, ATP-hydrolysing)
- PLK1 (polo like kinase 1)
- POLR1HASP (POLR1H antisense, pseudogene)
- PPP1R14B (protein phosphatase 1 regulatory inhibitor subunit 14B)
- QTMAN (queuosine-tRNA mannosyltransferase)
- RFX5 (regulatory factor X5)
- SCRN1 (secernin 1)
- SH3BP5 (SH3 domain binding protein 5)
- SLC25A46 (solute carrier family 25 member 46)
- SOX11 (SRY-box transcription factor 11)
- TACC2 (transforming acidic coiled-coil containing protein 2)
- TCERG1 (transcription elongation regulator 1)
- TIMM17B (translocase of inner mitochondrial membrane 17B)
- TIPARP (TCDD inducible poly(ADP-ribose) polymerase)
- TJAP1 (tight junction associated protein 1)
- TOP2A (DNA topoisomerase II alpha)
- UGDH (UDP-glucose 6-dehydrogenase)
- ZNF839 (zinc finger protein 839)
- ZNF84 (zinc finger protein 84)
- ZNHIT1 (zinc finger HIT-type containing 1)
- ZNRF4 (zinc and ring finger 4)
- ZP2 (zona pellucida glycoprotein 2)
- ZRSR2 (zinc finger CCCH-type, RNA binding motif and serine/arginine rich 2)
